# tropine-3569

Organism: Homo sapiens
Source: Harmonizome dataset CMAP Signatures of Differentially Expressed Genes for Small Molecules
Set type: small molecule perturbation
Association: gene-small molecule associations by differential expression of gene following small molecule perturbation
Measurement: gene expression by microarray

Increased expression (100):
ALOX5, ALS2CL, APOM, ARC, ARHGEF28, ARNT, ATAD5, C10orf95, C1QB, CBFA2T2, CEP41, CEP43, CHST8, CLTC, COA1, COL9A3, CTIF, DNAJB4, DPY19L1P1, DRICH1, DSCC1, DUSP1, DYRK1B, DYSF, E2F5,
EFNA3, EFNB3, EML3, FBXO9, GPER1, GSPT1, GSTM2, GYG2, HLA-C, IL11, KCNAB1, KCNAB2, KCNJ3, KCNN4, KLHL20, KLHL22, LAMP1, LHX6, LIG3, LMAN1, LOC100287590, MACF1, MAST2, MCAM, MCC,
MGAT3, MMP11, MMP25, MYL4, MYLK, MYOF, NF1, NMT1, NUP88, PHTF2, PI4K2A, PLD3, PMCH, PODXL, PRND, QSER1, RAB35, RFXAP, RMND5A, RNF125, RNF19B, RPL23AP32, RPS6KA2, S100A4, SAYSD1,
SIRT5, SLC17A5, SLC25A23, SLC9A5, SPTAN1, SSBP3, SSPN, SUGP1, SVEP1, TAPBP, TCP10L3, TENT5C, TLE1, TM4SF4, TMEM144, TMPRSS4, TOX4, UBXN1, URB1, VPS9D1, ZIC3, ZNF407, ZNF573, ZNF639, ZSCAN2

Decreased expression (99):
MTSS2, RAB3IL1, RPL10L, PLEKHA6, DGKE, MAGEA3, KIFC1, KPNA5, SRD5A3, BCL9, CDK20, ATP13A2, RAB4B, CCDC9, HERC6, VGF, BMP4, GEMIN8, ADGRE5, SCMH1, ZNF747, RPAP1, LY6D, MAGEA6, PCDHB3,
NXPH4, INO80D, LAMB3, NPIPB15, DSCAM, EXOC6B, MAP1S, SH2B3, ARHGEF17, HIVEP3, SERGEF, OR12D2, DAGLA, TDRD1, PRB3, OR7E156P, PRELID3A, MMP15, CBX8, TLR2, CIDEC, ZNF324, NR1H2, MYL5, ZNF286A,
SCML2, MEFV, SLC3A1, SMR3A, CNGB3, GASK1B, CTDP1, OSMR, NOS1AP, C14orf93, LOC729164, CUEDC1, SMPDL3B, ARHGDIB, IPO8, FLT4, H2BC11, TGFB1I1, ZC3H3, STIM1, BAHCC1, URM1, PPFIA3, TLR5, ZNF606,
TLN1, ABI3BP, ATG2A, FADS2, KIAA0319L, PDE8B, USB1, GFPT2, TAOK1, CD82, LOC390998, ATP8B2, SEMA4A, CISH, TAF4B, DNMT3A, CHRM3, NOCT, NLGN1, DUSP2, HOXC8, C1orf159, ERMAP, TAGLN
